# Tofacitinib_MIA PaCa-2

Organism: Homo sapiens
Source: Harmonizome dataset Tahoe Therapeutics Tahoe 100M Perturbation Atlas
Set type: drug perturbation
Association: gene-drug perturbation associations by differential expression of gene following drug perturbation
Measurement: gene expression by RNA-seq

Tofacitinib perturbation in MIA PaCa-2 cell line (Tahoe Therapeutics)

Increased expression (100):
- GAPDH (glyceraldehyde-3-phosphate dehydrogenase)
- HSP90B1 (heat shock protein 90 beta family member 1)
- CAPRIN2 (caprin family member 2)
- PSD3 (pleckstrin and Sec7 domain containing 3)
- HSP90AA1 (heat shock protein 90 alpha family class A member 1)
- WWTR1 (WW domain containing transcription regulator 1)
- HSPA5 (heat shock protein family A (Hsp70) member 5)
- ARHGAP5 (Rho GTPase activating protein 5)
- HSP90AB1 (heat shock protein 90 alpha family class B member 1)
- CADM2 (cell adhesion molecule 2)
- RUNX1 (RUNX family transcription factor 1)
- SLC38A2 (solute carrier family 38 member 2)
- TTC3 (tetratricopeptide repeat domain 3)
- TM4SF1 (transmembrane 4 L six family member 1)
- EREG (epiregulin)
- EMP1 (epithelial membrane protein 1)
- SLC4A7 (solute carrier family 4 member 7)
- IGF2BP2 (insulin like growth factor 2 mRNA binding protein 2)
- NPAS2 (neuronal PAS domain protein 2)
- TXNRD1 (thioredoxin reductase 1)
- ZBTB38 (zinc finger and BTB domain containing 38)
- PTMA (prothymosin alpha)
- SLC20A1 (solute carrier family 20 member 1)
- ITGB1 (integrin subunit beta 1)
- HDLBP (high density lipoprotein binding protein)
- ANXA1 (annexin A1)
- NBEA (neurobeachin)
- SCD (stearoyl-CoA desaturase)
- OSBPL8 (oxysterol binding protein like 8)
- P4HA1 (prolyl 4-hydroxylase subunit alpha 1)
- NCEH1 (neutral cholesterol ester hydrolase 1)
- VEGFC (vascular endothelial growth factor C)
- ASPH (aspartate beta-hydroxylase)
- HOMER1 (homer scaffold protein 1)
- PLK2 (polo like kinase 2)
- ZEB1 (zinc finger E-box binding homeobox 1)
- CLTC (clathrin heavy chain)
- KDM4C (lysine demethylase 4C)
- SRGN (serglycin)
- TRIP12 (thyroid hormone receptor interactor 12)
- CXCL8 (C-X-C motif chemokine ligand 8)
- ANO6 (anoctamin 6)
- SFTPA2 (surfactant protein A2)
- ARFGEF1 (ARF guanine nucleotide exchange factor 1)
- PDE4D (phosphodiesterase 4D)
- AHNAK (AHNAK nucleoprotein)
- UBE2E3 (ubiquitin conjugating enzyme E2 E3)
- IQGAP1 (IQ motif containing GTPase activating protein 1)
- ANXA2 (annexin A2)
- ANKRD17 (ankyrin repeat domain 17)
- TUBB6 (tubulin beta 6 class V)
- YWHAQ (tyrosine 3-monooxygenase/tryptophan 5-monooxygenase activation protein theta)
- PRKN (parkin RBR E3 ubiquitin protein ligase)
- FBXO11 (F-box protein 11)
- HSPH1 (heat shock protein family H (Hsp110) member 1)
- AREG (amphiregulin)
- FNDC3B (fibronectin type III domain containing 3B)
- COG5 (component of oligomeric golgi complex 5)
- NBEAL1 (neurobeachin like 1)
- ANKRD50 (ankyrin repeat domain 50)
- GOLGB1 (golgin B1)
- RASAL2 (RAS protein activator like 2)
- PRKDC (protein kinase, DNA-activated, catalytic subunit)
- NR2F1 (nuclear receptor subfamily 2 group F member 1)
- ITPRID2 (ITPR interacting domain containing 2)
- ZSWIM6 (zinc finger SWIM-type containing 6)
- ALG13 (ALG13 UDP-N-acetylglucosaminyltransferase subunit)
- PYGB (glycogen phosphorylase B)
- UAP1 (UDP-N-acetylglucosamine pyrophosphorylase 1)
- MAP1LC3B (microtubule associated protein 1 light chain 3 beta)
- PPP1R12A (protein phosphatase 1 regulatory subunit 12A)
- SGK1 (serum/glucocorticoid regulated kinase 1)
- UPP1 (uridine phosphorylase 1)
- MYO9A (myosin IXA)
- HIVEP2 (HIVEP zinc finger 2)
- USP12 (ubiquitin specific peptidase 12)
- RCAN1 (regulator of calcineurin 1)
- TFPI (tissue factor pathway inhibitor)
- NT5C2 (5'-nucleotidase, cytosolic II)
- GCLM (glutamate-cysteine ligase modifier subunit)
- UTRN (utrophin)
- CPEB4 (cytoplasmic polyadenylation element binding protein 4)
- SMARCA1 (SNF2 related chromatin remodeling ATPase 1)
- AHI1 (Abelson helper integration site 1)
- CHD7 (chromodomain helicase DNA binding protein 7)
- HERPUD1 (homocysteine inducible ER protein with ubiquitin like domain 1)
- MYBL1 (MYB proto-oncogene like 1)
- NFE2L2 (NFE2 like bZIP transcription factor 2)
- ADIPOR2 (adiponectin receptor 2)
- BBX (BBX high mobility group box domain containing)
- MYO10 (myosin X)
- CRYBG3 (crystallin beta-gamma domain containing 3)
- NBAS (NBAS subunit of NRZ tethering complex)
- RAB3GAP1 (RAB3 GTPase activating protein catalytic subunit 1)
- TUBA1B (tubulin alpha 1b)
- FAM168A (family with sequence similarity 168 member A)
- RAB2A (RAB2A, member RAS oncogene family)
- CRIM1 (cysteine rich transmembrane BMP regulator 1)
- SCAF8 (SR-related CTD associated factor 8)
- SPPL3 (signal peptide peptidase like 3)

Decreased expression (100):
TP63, CD44, RNF213, RAD51B, RIGI, DLG1, IMMP2L, PARP14, IL1RAPL1, TMSB4X, DDX60L, TMSB10, SEMA3A, STAT1, WARS1, SP100, ZC3HAV1, RPL23, ZDHHC14, TNS3, GNGT1, PLSCR1, DNER, EIF2AK2, CFAP299,
ECE1, SEMA3C, RPS12, RPL26, PYGL, DPH6, SRPK2, RPL35A, AGAP1, RASSF8, SLC25A37, SPIDR, ERRFI1, CMIP, COL5A2, SERPINE1, TGM2, BCKDHB, THSD4, OAS3, TPRG1, SRGAP1, DIP2C, ACBD6, PRRC2B,
IFIH1, RPS19, DDX60, LRRC49, TFDP2, RPS6, MT1X, PNPT1, PLEKHA4, EXOC4, LPP, NSD2, PMP22, BRWD1, SCMH1, GBE1, NEK10, TRIM56, OAS2, BCAR3, NT5E, GCNT2, TIMP2, FMNL2, RPL12,
ADAR, LOXL2, BMERB1, NF1, ABCA1, WSB1, NUCKS1, AMBRA1, RPS27A, ANKFY1, NCOR1, RPL36A, HNRNPH1, SOD2, FOXN3, BRIP1, SDC4, BRAF, PARP4, SBF2, DDX17, SMAD3, KMT2E, ZNF217, PARD3
